metrizamide
Homo sapiens, DSigDB

Evidence: expression signature from Connectivity Map microarrays

Up in HL60 cells (6):
- BCAT1 (branched chain amino acid transaminase 1)
- CLIC4 (CLIC family member 4)
- COPA (coat protein complex I subunit alpha)
- LMAN1 (lectin, mannose binding 1)
- MCL1 (MCL1 apoptosis regulator, BCL2 family member)
- STX16 (syntaxin 16)
